Gene list: Tofacitinib (citrate)_CHP-212
Species: Homo sapiens
Database: Harmonizome dataset Tahoe Therapeutics Tahoe 100M Perturbation Atlas
Description: Tofacitinib (citrate) perturbation in CHP-212 cell line (Tahoe Therapeutics)
Set type: drug perturbation
Association: gene-drug perturbation associations by differential expression of gene following drug perturbation
Measurement: gene expression by RNA-seq

Increased expression (100):
AKAP12 NALF1 PRKCA PLAT LSAMP SMYD3 LUC7L3 VEGFA ST6GALNAC3 MYH9 PACS1 ENAH BPTF VMP1 PABPC1 EEF2 ZBTB20 SEPTIN9 MYCN ANTXR1 THSD4 MSI2 TENM4 SH3PXD2A FMN1
IMMP2L BMPR2 AMOTL1 GBE1 HIVEP2 HSP90AB1 CRH ZSWIM6 LRBA PPFIBP1 PCBP2 UBR5 TCF12 ATXN1 ATXN10 ZNF638 MYL6 KLHL13 CAMK1D PRKG1 SENP6 NPAS2 IGF2BP2 PLEKHA5 ATRNL1
NFAT5 HNRNPC RABGAP1L UNC5B CUX1 HELZ ZCCHC7 CDK19 GSE1 CAMSAP2 ROBO2 TRIO SIK2 BCAS3 ASCC3 CCDC88A BCLAF1 PTEN ARHGAP9 RET REV3L MAP3K1 FLNB SMURF2 MEF2A
STAT3 ERBIN RPS3 PRRC2C IGFBP3 LINGO2 EHBP1 DIAPH2 VPS13B KCNIP4 PTPRD MACF1 HSP90AA1 DACH2 BIRC6 ADGRB3 NREP RBFOX2 DNMBP TOX HNRNPA3 GREM2 PTPRM FNDC3A RAD51B

Decreased expression (100):
DDX1, IGF2, COL3A1, HSPA5, PTMA, GAPDH, RNF213, NRG1, RPL38, RIGI, SP100, IFI16, SYT1, RPS24, PARP14, NAMPT, KDM3A, LMNA, VIM, RPLP1, MX2, RPLP0, LGR5, RPL19, TRIB2,
SOD2, NUCKS1, COL1A1, NPEPPS, HAND2, CANX, MDM2, S100A6, CCDC47, NRP1, ANXA2, KPNB1, FKBP10, WDR45B, ANKRD17, EIF1, ELF2, H3-3B, HNRNPA2B1, NME2, ARL6IP1, NCAM2, SOS1, SLC7A11, LRP1B,
ABL1, ACTG1, MAP2K4, MX1, ARF1, TAF1D, NCOA7, STAT1, CCND1, SPAG9, WAC, RBM39, IGFBP4, PNRC1, TM9SF3, DDX60L, RAB21, CEMIP, HERC4, CD164, AP3B1, RPL36A, HNRNPH1, ZNF33A, GDF15,
RPS29, RPL6, SCD, GPC5, HIF1A, NFKBIZ, AOPEP, RPL23, HNRNPU, IRS1, RPL32, TNRC6B, LMAN1, NEK7, RPL4, RPL12, AKT3, UBC, SMCHD1, MAP1B, YWHAZ, IER3, SLC25A37, AHNAK, ZNF33B
